Gene list: diethylstilbestrol mus musculus gpl81 gds982 chdir
Species: Mus musculus
Database: Enrichr library Drug Perturbations from GEO 2014
Study: GDS982
Set type: genes differentially expressed after treatment with a drug or compound
Resource: http://www.ncbi.nlm.nih.gov/geo/

Up-regulated or higher (953):
Timp3 Aard Cavin2 Herpud1 Tsr1 Slc35b1 Ptbp2 Ung Rab10 GM19558 Calb1 Hadh Tpm4 Psmd1 Itm2b Smarcc1 Hmgcl H2az2 Msn Adh5 Pum2 Tcf4 Zfp960 Prrx2 Ddb1
Ruvbl1 Grina Pdxk Copg1 Rps17 Rps16-ps2 Anp32b Nsun2 Nap1l1 Srm Maged1 Col6a1 Col5a2 Kif1c Foxa2 Eif3g Hmgn1 Cavin1 Plpp3 Gsn Hk2 Thy1 Herc1 Wnk1 Hspa9
Gas5 Bcar1 Phlda3 5730408K05Rik Gstm5 Rpl22 Nop53 Pold2 Arid1a Bex4 AV366328 Agpat5 Hba-a2 Traip C78339 Ifnar1 S1pr3 Ptov1 Oaz2 Tspan9 Slc1a4 Lama2 Arl4a Fgl2 Shc1
Gm15421 Gps1 Myh9 Eid1 LOC100044627 Tle1 Fyn Alad Fads1 Gcdh Myl12b Ccl21b Calm1 Sh3bgr Sparcl1 Eif2s3x Ddx6 Nfib Fmo1 2900097C17RIK Tmem165 2210419D22Rik Septin7 Il11ra3 Akap1
Set Gnai1 Pkdcc Cnn3 Lepr Ptges3 Naa38 App Nrep Il6st Gm12693 Ptgfr Xist Reck Zfpm1 Dennd2b Itpkb Atp6v0e2 Rpl3 Prkcd Tes Gstp1 Rpl36a Clic4 Fkbp10
Gng11 Sec13 Pcbp2 Nudt3 Nucleolin Z22552 Maged2 Actn4 Ly6c2 Fubp1 Tcof1 Hspd1 Srsf9 Emg1 Angptl2 Akt2 Klf10 Rbpms Ncor1 Aplp2 Rps3a1 Ppid Col15a1 Hdc Akap8
Zfp26 Rhog Aqp1 Rps28 Lsp1 Mapk1 Ppp2r5a Cacnb2 Dynlrb1 Meg3 Inpp4a Hdgf Slc25a36 Errfi1 Dnajb6 Sema5a Cpxm2 Rnf11 Slc16a2 Spout1 Adk Nfix Qki Id2 Elovl5
Naxe Tgfb3 161967_AT Penk Dipk2a Hmgb3 Nudt19 Clk2 Arxes2 Apoe Fbl Fth1 Eif1ax Mbnl1 Snrp1c-ps2 Foxred1 Gfra2 Txndc5 Usp2 Gm6793 Rpl36 Mypop R3hdm1 Ccni Lats2
Cdc23 Mrpl18 Msx1 Ipo5 Lin7c Tspan7 Lrp2 Gata6 Sfrp2 Eif1b Sumo3 Zbtb20 Phb2 Pcx Lrpap1 Krt32 Peg3 Rbbp9 Klf9 Gpc3 Arhgap39 Bag2 Tnpo1 Znrd2 Cyc1
Extl3 Impdh2 Tmem109 Nop56 Vegfa Aopep Anxa11 Nt5dc2 Fam117a Rhoj Mdk Mid1ip1 Pdlim3 Trim27 Dynll1 Ece1 Pcolce Pknox1 Rdx Kmt5a Cdk4 Actc1 Safb Fbxo6 Tnfsf12
H19 Slc30a3 Igsf10 Cldn5 Sptan1 Vdac3 Ywhag Tnnt2 Npnt Tspan13 Gm9222 Snai1 Xpo7 Wars1 Anpep Rasip1 Nedd4l Emd Tmem119 Kdelr3 Ndst1 Aldh1a1 Azin1 Bckdhb Mapk14
Ranbp3 Tsnax Sh3bp1 Rnps1 Cab39 Pura Adipor2 Hsph1 Ihh Cct5 Cd34 Tpst1 Hoxa10 Tgfb1i1 Txnrd3 Sdf2 Dck Antxr2 Ift81 Slc39a4 Ddx3x Ndufa5 Eps15 Col4a5 Pabpn1
AI841270 Ssbp2 Plcb1 Hoxd8 Adra2c Ankrd10 Rpa1 Acot7 Plekho1 Fermt2 Mcm3 Psmd11 Usf2 Efnb3 Rpl23a Hint1 Ganab Sf3b3 Pspn Ddx5 Tnnt1 Hnrnpa2b1 AI314034 Stom Papss1
Cox6c Rhob Cbx3 Ptch2 Tpt1 Bmi1 Arih1 Ndufa7 Fzd1 Hnrnph1 Zfp292 Hus1 Tulp3 Man2a1 Emc10 Mrps17 Ctps1 Hdlbp Sox4 Unc119b Mxd4 Lama4 Vcl Alyref Arhgdia
Rcn1 Rcan1 Marcks Morf4l2 Hspa4 Csnk1d Emp3 Ppp2r2b Shkbp1 Mrps31 Txn2 Nup107 Kctd12 Atp6v0a2 Nt5dc3 Pitpnb Isyna1 Tubb6 Fbxw11 Ppp1r18 Rbm42 Scarb1 Sbno1 Vps35 Phlda1 Anapc11
Nub1 Cd99 Gas1 Tfdp1 Hspa8 Sox17 Tjp1 Ptch1 Gimap4 Nudt4 Nacc2 Ap1m1 Emp2 Calm2 Marveld1 Pbx1 Eef1b2 Ogdh Polr2g Wee1 Mylk Zranb2 Grb10 Neo1 Mlycd
Matr3 Ppdpf Fscn1 Rps27 Lef1 Rere Ccnd1 Abcc5 Amd2 Col1a2 Cct3 Dpcd Rnf167 Mcm4 Rpl7a Eef2 Rbmxl1 Gnl1 Dnmt1 Usp48 Lbp Hoxa11 Pdcd4 Psmc6 Tubb3
Tia1 Tcf12 Srrt Pls3 Ywhab Ddx39b Mbtps1 Dctpp1 Kmt2a Aimp2 Kansl2 Rab18 Btbd1 Slc22a17 Rps23 Csnk2b Cd93 Atxn7l3b Maea Anp32a Pygm Marcksl1 Plekha5 Igfbp3 Pvalb
Calm3 Tbx2 Cramp1 Chpf Dock9 Asxl1 Atp11a Adprh Rab2a Lrrc58 Bcl7c Mcm7 Pcna Mettl17 Adgrl1 Col1a1 Arpc4 Tns2 Actb Aldh7a1 Tubb5 Polr2m Ube4b Prkcz Slc29a1
Uba2 Cetn3 Igfbp4 GM20253 Yipf5 Id4 Stag2 Zfp644 Irf2bp1 Cdc37 Efnb1 Mapre1 Nf2 Gpc1 Tsen34 Hic1 Smad1 Usp34 Hras Pisd Cpsf7 Ctbp1 Pja1 Angel2 Eogt
Pfn2 Rsl1d1 Eif4g3 Rngtt Tuba1a Chordc1 Casp7 Nop2 Ltbp4 Ddr2 Atp1a2 Hsp90ab1 Taf10 Sprr2d Sct Scd2 Ghitm Ncoa4-ps Senp3 Fgfr2 Scd1 Spock2 Ifrd2 Ppp1cc Atxn10
Vps4a Serpinh1 Limk1 Sp3 Abce1 H2-Aa Id1 Ndp Pten Prcc Usp19 Vps26b Or13j1 Cand1 Pdlim4 Rplp1 Ppp3r1 Elac2 U2af2 Lamc1 Plat Rps10 Ssrp1 Sec61a2 Dcaf1
Hoxd10 Ptprd Ndufv1 Ccdc50 Rcc2 Blmh H3f3b Ap1ar Cbx6 Gar1 Ube2d3 Arfgap3 Rap1gds1 Maoa Ptk7 Hsp90aa1 Uhrf1 BC017643 Chuk Bcl2 Sf3a2 Lman1 Ercc2 Mdm4 Fgfr1
Sfxn1 Cyb5b Cenpv Bri3 Itm2c Vars1 Pkd1 LOC100503923 Inpp5b Aebp2 Glrx3 Fam32a H2-D4 Casp8ap2 Fkbp9 Plxnb2 G3bp1 Rps24 Atp2a3 Mapk8ip1 Anapc2 Reep1 Sar1a Klc1 Anp32e Gna11
Tmem123 Dnaaf10 Uvrag Rps4x Ctr9 Marchf6 U2af1 Fzd4 Cdt1 Mrpl38 Slc8a1 Trnt1 Ip6k1 Enpp2 Pik3r1 Col18a1 Psmd6 Mlst8 Igf2 Itpr2 Nrbp1 Stip1 Eif4a2 Cstf2 Plekha1
Prkar2a Hcn2 Plxna3 Akt1 Tmem259 Smoc1 AV050648 Hsp90b1 Cenpb Pdia3 Glo1 Cbx5 Pum3 Sppl3 Alg3 Gdf10 Rpl5 Krtap5-1 Gm10709 Baz1b Gm10128 Rhou Ash2l Acta2 Hbb-bs
Tcea1 Ube2g1 Gpx3 Dhx30 Ewsr1 Fzd2 Col3a1 Sbf2 Flt1 Rraga Tnxb Pald1 Wbp11 Zfp740 Slc7a5 Banf1 Ssr3 Dcn Srsf11 Selenok Ddx47 Utp4 Hnrnpr Zfp91 Wnt5a
Mrfap1 Rab4a Evl Gtf2e2 Arl5a Wfs1 Cad Ss18 Pcyox1 Ldb1 Ccnd3 Cbfb Spin1 Ero1a Mef2c Tiprl Dnajc10 Smad4 Pdha1 Cadm1 Srsf2 Svil Hba-a1 Etf1 Zfp930
Rbck1 Zmat3 Rps3 Tmed2 Ppp6r3 Cebpa Rhoc Rogdi Ap3d1 Bag6 Zfp106 Mmut Mef2d Pnrc2 Zeb1 Htatsf1 Prpf8 Rpl18 Tcf19 Sparc Nisch Mcrip1 Cpe Acaa2 Mthfd2
Smarcb1 Sox18 Dnaja1 Six5 Emcn Thrap3 Basp1 Gm16409 Mcm5 Dtx1 Mllt1 Cd74 Snx3 Srsf3 Prkar1a Mrps18a Rasl2-9 Ski Acly Nup88 Rbbp4 Mprip Rack1 Sfr1 Klf13
Thbs3 H2az1 Tgfbi Mgp Cachd1 Eif3j1 Ighv14-2 Nedd4 Itpk1 Id3 Utp20 Nelfa Gm20605 Gamt Zmynd11 AI853048 Eng Sptbn1 Tgif2 Vegfb Smim48 Col9a1 Pola2 Dag1 Spats2
Rpl37a Dkk3 Vamp2 Mtch1 Chd4 Nfe2l1 Ift27 Ntn1 Rps27rt Morf4l1 F7 Rps26 Rnf20 Gtf2i Tcf21 Raly Tubb4a Pmp22 Irak1 Sms Pole3 Pla2g4a Alas1 Cd302 Mrpl4
Galnt10 Hoxd9 Zfp598 Sfpq Stk40 Trim28 Ptp4a3 Bub3 Aldh2 Wt1 Smtn Trio Sf3b1 Rpia Atxn2 Wdr6 Cd63 Tnfrsf1a Cav1 Cdk2ap1 BC023829 Eif3m Hdac2 Ctrl Zfp637
Mcm2 Upk3b Bpnt2 Huwe1 Stx12 Rbbp7 Dpf2 Dap3 Rnf5 Hspb8 Gstm1 Pea15a Cdkn1c Npm1 Ago2 Arl3 Use1 Zbtb16 Hnrnpd Chtop Pbrm1 Calu Fam120a Ccnd2 Arhgef2
Pltp Efs Tff1 Igfbp7 Gatad2a Mat2a Cdh5 Pacsin1 Dnajc8 Arl4c Siva1 Lsm7 B4galt6 Cyb5r1 Dnaja3 Ndn Nek7 Ilrun Mpp1 Stub1 Inppl1 Csnk2a1 Anapc5 Kpnb1 Trp53
Matn2 Stam Cnbp P4ha2 Timp2 Pafah1b2 Ramp1 Usp8 Trim47 Slc6a2 Psmd7 Prmt1 Rxra Ins1 Rps7 Nup85 Tmed7 Mrto4 Gli1 Rps27a Nup62 AV260411 Rps5 Mknk1 Gm10845
Mycn Qdpr Sorbs3 Isoc1 Mrpl30 Cic Zfp871 Hoxd11 Pdap1 Pcbp1 Rps18-ps6 Tmpo Hnrnpdl Ddx17 Alg2 Ccnl2 Rpl10 Pa2g4 Postn Mesd Rev3l Mzt2 Dynll2 Islr Tmem43
Ddx21 Idh2 Crtap Rragc Nutf2-ps1 Pcdhga12 Hspa5 Pip5k1a Apcdd1 Rps15a Psma4 Mogs Eef1d Ssr1 Ubr4 Esr1 Dcun1d5 Abcg2 Kctd17 Gas6 Rpl19 Bpifb1 Fam76b Fkbp4 Qrich1
Fbln1
